# CPC007 HT29 24H-BRD-K45031696-10.0

Organism: Homo sapiens
Source: Enrichr library LINCS L1000 Chem Pert
Set type: genes differentially expressed after treatment with a drug or compound
Resource: https://clue.io/

Up-regulated or higher (66):
ASGR2, IFI44L, CXCL9, JAK3, SLC27A3, ZSCAN12, THRA, ZYX, ASH1L, EID1, ITPK1, ZSCAN16, HES1, MAPRE3, APEH, ZZEF1, INVS, CLEC4M, HSPG2, CMAS, ARID4B, JPT2, FOXG1, IL17RC, CNPY3,
CNOT8, ZP2, CDKN2A, BRCA2, CIB2, RNF34, ZPBP, CBLL1, KCNJ12, ADA, BAD, DST, HLTF, CCDC91, PHC1, APOF, DMP1, KAZALD1, CNOT3, BBS7, LYRM1, SYNRG, SMYD3, DOCK9, ASAP3,
NXT1, ART3, CAT, CASP10, DIPK2B, PLEKHH3, CDO1, IL16, ULK2, APOC4, IFT81, KDM4C, ANK2, TAF1D, HLF, DHX38

Down-regulated or lower (29):
HAVCR1 C1orf115 CUL4B GOLGA1 OR2W1 NPBWR2 ARID3B BAIAP3 ENPP1 DTNA HSPA13 WSB1 EPS8 DOCK6 IGF2R PMP22 NR2E3 HLA-DRA EPS8L2 DNAH17 WASHC3 CYP3A43 AKR1C3 ZNF10 CUL5
CDC14B CASKIN2 NQO2 DPY19L2P2
